COMPOUND E
Homo sapiens, PTMsigDB

Category: sites that change under a drug in P100 assays

Proteins with sites that go up (85):
- ANAPC1 (anaphase promoting complex subunit 1): S688 up
- ARHGEF12 (Rho guanine nucleotide exchange factor 12): T736 up
- BAD (BCL2 associated agonist of cell death): S99 up
- BAZ1A (bromodomain adjacent to zinc finger domain 1A): S1279 up
- BCLAF1 (BCL2 associated transcription factor 1): S268 up
- BIN1 (bridging integrator 1): S331 up
- CAD (carbamoyl-phosphate synthetase 2, aspartate transcarbamylase, and dihydroorotase): S1406 up
- CALCOCO2 (calcium binding and coiled-coil domain 2): S315 up
- CAMSAP1 (calmodulin regulated spectrin associated protein 1): S629 up
- CCDC8 (coiled-coil domain containing 8 subunit of 3M complex): S142 up
- CDCA2 (cell division cycle associated 2): S977 up
- CEP170 (centrosomal protein 170): S359 up
- CHAMP1 (chromosome alignment maintaining phosphoprotein 1): S311 up; S214 up
- CLASP2 (cytoplasmic linker associated protein 2): S596 up
- COPB2 (coat protein complex I subunit beta 2): S859 up
- CPEB2 (cytoplasmic polyadenylation element binding protein 2): S89 up
- CRYBG1 (crystallin beta-gamma domain containing 1): S75 up
- CTNNB1 (catenin beta 1): S552 up
- DDX46 (DEAD-box helicase 46): S804 up
- EIF4B (eukaryotic translation initiation factor 4B): S192 up; S359 up
- EIF4H (eukaryotic translation initiation factor 4H): T220 up
- EIF5 (eukaryotic translation initiation factor 5): S10 up
- ENSA (endosulfine alpha): S83 up
- ERRFI1 (ERBB receptor feedback inhibitor 1): S251 up
- FRMD4A (FERM domain containing 4A): S694 up
- GFPT1 (glutamine--fructose-6-phosphate transaminase 1): S261 up
- GPSM1 (G protein signaling modulator 1): S471 up
- GTF2F1 (general transcription factor IIF subunit 1): T389 up
- H1-2 (H1.2 linker histone, cluster member): S36 up
- H1-3 (H1.3 linker histone, cluster member): S37 up
- HDLBP (high density lipoprotein binding protein): S645 up
- HNRNPM (heterogeneous nuclear ribonucleoprotein M): S575 up
- HSP90AB1 (heat shock protein 90 alpha family class B member 1): S452 up
- HSPB1 (heat shock protein family B (small) member 1): S15 up; S78 up
- HUWE1 (HECT, UBA and WWE domain containing E3 ubiquitin protein ligase 1): S1084 up; S3555 up
- INAVA (innate immunity activator): S246 up
- JPT1 (Jupiter microtubule associated homolog 1): S31 up
- KALRN (kalirin RhoGEF kinase): S1773 up
- KLC2 (kinesin light chain 2): S610 up
- KRT75 (keratin 75): S72 up
- LAD1 (ladinin 1): S468 up
- LARP4 (La ribonucleoprotein 4): S673 up
- LRCH3 (leucine rich repeats and calponin homology domain containing 3): S415 up
- MAGED2 (MAGE family member D2): S206 up
- MAPKAP1 (MAPK associated protein 1): S315 up
- MLF2 (myeloid leukemia factor 2): S238 up
- NCAPH (non-SMC condensin I complex subunit H): S70 up
- NOL7 (nucleolar protein 7): S133 up
- NUMA1 (nuclear mitotic apparatus protein 1): S2047 up
- OFD1 (OFD1 centriole and centriolar satellite protein): S899 up
- PAK2 (p21 (RAC1) activated kinase 2): S141 up
- PCNP (PEST proteolytic signal containing nuclear protein): T139 up
- PFKFB2 (6-phosphofructo-2-kinase/fructose-2,6-biphosphatase 2): S466 up
- PLEC (plectin): T3785 up; S2 up
- PPME1 (protein phosphatase methylesterase 1): S15 up
- RANBP1 (RAN binding protein 1): S60 up
- RANBP2 (RAN binding protein 2): S1509 up
- RPLP1 (ribosomal protein lateral stalk subunit P1): S104 up
- RPS20 (ribosomal protein S20): T9 up
- SACK1G (scaffolding CK1 anchoring protein G): S650 up
- SCYL2 (SCY1 like pseudokinase 2): T708 up
- SEC22B (SEC22 homolog B, vesicle trafficking protein): S137 up
- SF1 (splicing factor 1): S80 up; S82 up
- SHROOM4 (shroom family member 4): S664 up
- SIK2 (salt inducible kinase 2): S587 up
- SNX1 (sorting nexin 1): S188 up
- SRRM1 (serine and arginine repetitive matrix 1): S638 up
- SRSF10 (serine and arginine rich splicing factor 10): S133 up
- STARD13 (StAR related lipid transfer domain containing 13): S154 up
- TAGLN2 (transgelin 2): S163 up; S185 up
- TAGLN3 (transgelin 3): S185 up
- TCERG1 (transcription elongation regulator 1): T591 up
- TCOF1 (treacle ribosome biogenesis factor 1): S906 up
- TGFB1I1 (transforming growth factor beta 1 induced transcript 1): S403 up
- TPD52L2 (TPD52 like 2): S166 up
- TRA2A (transformer 2 alpha homolog): T202 up
- TRAFD1 (TRAF-type zinc finger domain containing 1): S470 up
- TRIO (trio Rho guanine nucleotide exchange factor): S1779 up
- TRPS1 (transcriptional repressor GATA binding 1): S573 up
- TWF1 (twinfilin actin binding protein 1): S143 up
- UBE2O (ubiquitin conjugating enzyme E2 O): S515 up
- UQCRC1 (ubiquinol-cytochrome c reductase core protein 1): S212 up
- USP19 (ubiquitin specific peptidase 19): S183 up
- VASP (vasodilator stimulated phosphoprotein): S239 up
- WDR62 (WD repeat domain 62): S1123 up

Proteins with sites that go down (74):
- HNRNPU (heterogeneous nuclear ribonucleoprotein U): S4 down
- DSP (desmoplakin): S22 down
- TRIP6 (thyroid hormone receptor interactor 6): S92 down
- PRKCA (protein kinase C alpha): S226 down
- SF3B1 (splicing factor 3b subunit 1): T235 down
- PRRC2C (proline rich coiled-coil 2C): S1013 down
- STIM1 (stromal interaction molecule 1): S575 down
- CTNNA1 (catenin alpha 1): S641 down
- MAP3K2 (mitogen-activated protein kinase kinase kinase 2): S153 down
- DDX3Y (DEAD-box helicase 3 Y-linked): S592 down
- RAPH1 (Ras association (RalGDS/AF-6) and pleckstrin homology domains 1): S1154 down
- HMGA1 (high mobility group AT-hook 1): T53 down
- DBNL (drebrin like): S275 down
- PPP1R35 (protein phosphatase 1 regulatory subunit 35): S52 down
- DDX21 (DExD-box helicase 21): S71 down
- REPS1 (RALBP1 associated Eps domain containing 1): S709 down
- POLR1F (RNA polymerase I subunit F): S328 down
- SNX17 (sorting nexin 17): S440 down
- R3HDM1 (R3H domain containing 1): S380 down
- DPYSL3 (dihydropyrimidinase like 3): T509 down
- STMN1 (stathmin 1): S63 down
- METTL14 (methyltransferase 14, N6-adenosine-methyltransferase non-catalytic subunit): S399 down
- TPD52L1 (TPD52 like 1): S149 down
- MYBBP1A (MYB binding protein 1a): S1290 down
- URI1 (URI1 prefoldin like chaperone): S372 down
- MAP1B (microtubule associated protein 1B): S2209 down
- REEP4 (receptor accessory protein 4): S152 down
- ANKS1A (ankyrin repeat and sterile alpha motif domain containing 1A): S647 down
- PHF8 (PHD finger protein 8): S1021 down
- PI4KB (phosphatidylinositol 4-kinase beta): S428 down
- FEZ1 (fasciculation and elongation protein zeta 1): S316 down
- CFL1 (cofilin 1): S3 down
- CSPP1 (centrosome and spindle pole associated protein 1): S459 down
- EDC3 (enhancer of mRNA decapping 3): S161 down
- TCP11L1 (t-complex 11 like 1): S55 down
- TNIP1 (TNFAIP3 interacting protein 1): S266 down
- ALYREF (Aly/REF export factor): S8 down
- GPRIN1 (G protein regulated inducer of neurite outgrowth 1): S75 down
- NACA (nascent polypeptide associated complex subunit alpha): S1135 down
- MCM4 (minichromosome maintenance complex component 4): S131 down
- LMNA (lamin A/C): S22 down
- LRRFIP2 (LRR binding FLII interacting protein 2): S328 down
- ORC6 (origin recognition complex subunit 6): T195 down
- GIPC1 (GIPC PDZ domain containing family member 1): S232 down
- CTNND1 (catenin delta 1): S252 down
- BRIP1 (BRCA1 interacting DNA helicase 1): S206 down
- PDCD4 (programmed cell death 4): S457 down
- SMARCA4 (SWI/SNF related BAF chromatin remodeling complex subunit ATPase 4): S1417 down
- WIZ (WIZ zinc finger): S1134 down
- TMPO (thymopoietin): T208 down
- EML4 (EMAP like 4): S144 down
- MYPN (myopalladin): S101 down
- CKAP4 (cytoskeleton associated protein 4): S17 down
- TOP2B (DNA topoisomerase II beta): S1581 down
- NOLC1 (nucleolar and coiled-body phosphoprotein 1): S538 down; S643 down
- TTN (titin): S33614 down
- SURF6 (surfeit 6): S74 down
- KDM5A (lysine demethylase 5A): S204 down
- TCF20 (transcription factor 20): S1005 down
- TPX2 (TPX2 microtubule nucleation factor): T369 down
- LRRFIP1 (LRR binding FLII interacting protein 1): S68 down
- NPM1 (nucleophosmin 1): T199 down
- NCOA5 (nuclear receptor coactivator 5): S126 down
- EIF4ENIF1 (eukaryotic translation initiation factor 4E nuclear import factor 1): S670 down
- RSL1D1 (ribosomal L1 domain containing 1): T465 down; S427 down
- PALLD (palladin, cytoskeletal associated protein): S1104 down
- SLTM (SAFB like transcription modulator): S1002 down
- PML (PML nuclear body scaffold): S505 down
- PPP1R1A (protein phosphatase 1 regulatory inhibitor subunit 1A): S67 down
- HDGFL2 (HDGF like 2): S454 down
- PDS5B (PDS5 cohesin associated factor B): S1383 down
- MSL2 (MSL complex subunit 2): S345 down
- EHD2 (EH domain containing 2): S468 down
- CCNL1 (cyclin L1): S374 down

Proteins with sites that go both ways (9):
- CNOT12 (CCR4-NOT transcription complex subunit 12): S672 up; S1024 down; S498 down
- ADD1 (adducin 1): S12 up; S465 down
- NUCLEOLIN (nucleolin multifunctional protein): T76 down; S67 up
- SRRM2 (serine/arginine repetitive matrix 2): S1857 up; S876 up; S2702 down
- AHNAK (AHNAK nucleoprotein): S4850 up; S135 down; S1196 up; S4130 up; S4520 up; T158 up; T3366 up
- LARP1 (La ribonucleoprotein 1, translational regulator): S774 up; S517 down; S548 down
- TBC1D4 (TBC1 domain family member 4): S318 up; S341 down
- PHLDB1 (pleckstrin homology like domain family B member 1): S461 down; S563 up
- H1-4 (H1.4 linker histone, cluster member): S36 up; T18 down
